A549 UNC1999 100NM 72H
Homo sapiens, Enrichr library Sciplex Drug Perturbation Signatures 2025

Set type: genes differentially expressed after treatment with a drug or compound
Resource: https://jaspar.elixir.no/

Up-regulated or higher (499):
AACS, AAK1, ABCC3, ABHD17C, ACO2, ACOT9, ACSL3, ADAMTS10, ADIPOR2, AFF4, AGAP1, AGFG1, AGPAT3, AGR2, AHCYL2, AKAP12, AKAP9, AKT3, ALCAM, ALDH3A2, ANAPC16, ANK3, ANKRD17, ANKS1A, ANXA4,
APP, APPBP2, ARF4, ARFGEF3, ARHGAP18, ARHGAP26, ARHGEF28, ARID4B, ARIH1, ARRB1, ATG13, ATIC, ATXN3, ATXN7, ATXN7L1, AUTS2, B4GALT4, BCAS3, BICC1, BMPR1B, BNIP3L, BPTF, BTBD2, C1D, CA12,
CACNA1D, CASK, CASP9, CATSPERB, CCDC191, CCNT2, CD109, CD46, CDC27, CDC42BPA, CDR2L, CEACAM1, CELF1, CFDP1, CHKA, CLIP4, CLNS1A, CLSTN1, CLTA, CNKSR3, CNNM2, CNOT2, CNTN1, CNTNAP3B, COL4A5,
COL5A2, CP, CPEB4, CPLANE1, CREB3L2, CRTC3, CSGALNACT1, CSTPP1, CTDSPL, CYB5B, CYP24A1, CYP3A5, CYRIB, CYSTM1, DAPK1, DCTN4, DDX5, DENND4A, DESI2, DGKD, DHX9, DIAPH2, DIP2C, DLG1, DMXL1,
DNAAF9, DNAH14, DNAJC1, DNHD1, DPY19L3, DPYD, DSCAML1, DSTN, DYM, EAPP, EEF2, EFTUD2, EGR1, EHBP1, EIF2AK3, EIF4G3, ELL2, ENOSF1, ENSA, EPAS1, EPB41L5, EPS8, ERICH1, ERRFI1, ESYT2,
ETF1, ETV4, ETV5, EVI5, EXD3, EXOC6, EZR, FA2H, FAM107B, FAM114A1, FAM13A, FAM13B, FAM177A1, FBXL2, FBXL20, FBXO16, FBXO42, FBXW7, FCGBP, FGA, FGB, FILIP1, FN1, FNBP1, FNDC3A,
FOCAD, FOSL1, FRMD3, FSTL4, GAPVD1, GBE1, GEN1, GFPT1, GLG1, GMDS, GOLGA3, GORASP2, GPATCH2L, GPCPD1, GPD2, GPRC5A, GPRIN3, GRAMD1A, GRN, GSE1, GSR, GULP1, HDAC8, HECW1, HIP1,
HIPK2, HLCS, HM13, HMBOX1, HOMER2, IARS1, IGF1R, IGFBP3, IGSF1, IL15, INVS, IP6K2, IQCB1, ITCH, ITFG1, ITGB1, ITGB4, ITPRID2, KAT6B, KCNT2, KDM3A, KDM4C, KDM5B, KDM6A, KIAA0319,
KIAA1671, KLHDC4, KLHL15, KLHL24, KMT5B, LCOR, LDLRAD4, LGALS3BP, LGMN, LGR4, LGSN, LIMCH1, LINGO2, LIPH, LMCD1, LONP2, LPGAT1, LRBA, LRCH3, LRMDA, LRRK2, LTBP1, MACROD2, MAFF, MAP3K14,
MAP4K4, MAPK6, MAPRE2, MBNL1, MCU, MDFIC, MEF2D, METTL16, MGRN1, MGST3, MIA3, MICU1, MIDEAS, MIPOL1, MPRIP, MRTFB, MSI2, MTA3, MTDH, MTHFD1L, MTUS1, MUC13, MUC5AC, MUC5B, MYADM,
MYO10, MYO1E, MYO9A, N4BP2, NAMPT, NBEA, NBPF15, NCKAP5, NCOA1, NCOA2, NCOA7, NDRG1, NEBL, NECTIN2, NECTIN3, NEDD9, NEMF, NFAT5, NHS, NIPBL, NOSTRIN, NR1D2, NR4A1, NR4A2, NR4A3,
NR6A1, NRG1, NT5C2, NUCB2, NUFIP2, NUMB, OSMR, P3H2, PABPC1, PAIP2, PAPPA, PAPSS2, PAWR, PBX1, PCBP2, PCDH9, PCED1B, PCMTD1, PCNX2, PCNX4, PCSK5, PCSK6, PDE10A, PDE1C, PDE3A,
PDE4D, PDE7A, PDE8A, PDIA3, PDXDC1, PER2, PGM2L1, PGRMC2, PHF20, PHLDB2, PHLPP1, PHYKPL, PI4KA, PIBF1, PICALM, PIGU, PIK3CB, PIP5K1A, PLAUR, PLCB1, PLCB4, PLD5, PLEKHG2, PM20D1, PNPLA8,
PON2, PON3, PPA2, PPP1R12B, PPP1R21, PPP4R3A, PRICKLE2, PRKCA, PRKCSH, PRKD1, PRKD3, PRTG, PTGR1, PTK2B, PUM2, PXMP2, RAB1A, RAB2A, RABAC1, RABGAP1L, RAI14, RALGAPA2, RAP1B, RAPGEF2, RASAL2,
RBM39, RBM41, RBMS1, RFX3, RHOBTB1, RHPN2, RILPL1, RIN2, RIPK1, RNF19A, RORA, RPL13A, RPS6KA3, RPS9, RRBP1, RSU1, SBF2, SCARB1, SCFD1, SDCCAG8, SEC24D, SEC31A, SEL1L3, SELENOS, SENP6,
SEPTIN6, SESTD1, SETX, SF1, SFTPA2, SFXN1, SFXN5, SH3KBP1, SH3PXD2B, SHLD2, SHTN1, SIPA1L3, SKIL, SKP1, SLC12A2, SLC22A3, SLC25A21, SLC2A13, SLC2A3, SLC38A1, SLC38A2, SLC41A2, SLC7A11, SMARCD1, SMG6,
SMIM14, SMOC1, SMURF2, SMYD2, SNAP25, SNF8, SNX29, SP3, SPAG1, SPAG9, SPAST, SPATA6L, SPG11, SPINT2, SPRED1, SPRED2, SRGAP2, ST6GAL2, ST8SIA4, STK17A, STK24, SUCO, SVIL, SYT17, TACC2,
TAF15, TAF2, TANC1, TBC1D8, TC2N, TCF12, TCP11L1, TECPR1, TET2, TFPI, TGFBR2, THADA, THSD4, THSD7A, TIPARP, TM9SF3, TMC5, TMCC1, TMEM41B, TMEM87B, TMOD3, TMPRSS4, TMTC2, TNFRSF10B, TNFRSF21,
TNFSF15, TNPO1, TNS1, TNS4, TOM1L2, TPM1, TPM4, TRA2A, TRERF1, TRIO, TSPAN15, TSPAN3, TTC28, TTC3, TTC7B, TXNDC15, UBE2D3, UGCG, UGGT2, ULK2, UNC13A, UNC13B, UPF2, USP3, VCAN,
WASF2, WDFY2, WDR45B, WDR72, WIPF1, WSB1, WWP1, XRN1, XRN2, YLPM1, YWHAQ, ZBTB20, ZBTB4, ZCCHC7, ZHX2, ZMYM2, ZNF207, ZNF248, ZNF331, ZNF33B, ZNF518A, ZNF609, ZNF644, ZZZ3

Down-regulated or lower (499):
VCP, RABEP1, HDGF, TCTN3, UBE2M, VIM, DOCK5, MAML3, RPL19, PPM1G, NT5C3A, WWTR1, SNRPB, TXN2, LARGE1, DSG2, MRPS34, SLC6A6, SAE1, GLIS3, HUWE1, HIBCH, SLC4A2, CAPRIN1, B4GALT5,
AVL9, AKR1C3, PRDX1, LUC7L3, CENPK, DNMT1, SMAD6, YBX3, DCAF7, KDELR1, ZDHHC14, TGOLN2, GSTP1, SYMPK, UBE2K, ABCA7, LRP1B, CXXC1, PYDC1, PKN1, SLC1A5, RPS29, NUCB1, HADHA, XRCC5,
NUP205, BAZ2A, PIKFYVE, UBA2, RPL31, NFIB, GIGYF2, CBX5, RPL27, PHACTR2, NCAPG2, RPS8, BAZ1B, OSGIN2, NVL, ZKSCAN1, AKR1B1, UBA52, TOMM70, AGTPBP1, JPT1, NEO1, KMT2C, SMIM44, TMBIM6,
ARHGAP35, EDARADD, GTF2I, PDE4B, S100A10, KPNB1, FAM20B, DIAPH3, S100A6, STIL, AP3B1, TRIM56, POLR2L, FOXP1, GINS4, MGLL, KNL1, FTL, MYO1B, CALR, RNASE3, ACTR2, TULP3, CLDN2, CSNK2A2,
VPS72, BCL2L1, NUCKS1, SBNO1, PTPRG, MCM10, SMG7, AHCYL1, AKR1B10, BRIP1, PROC, MLEC, ERMP1, AK1, PTMS, XRCC6, TBC1D14, ATP1B1, EPHX1, SKA2, UBC, ABCC2, RPRD2, TPX2, WWOX,
AREL1, PTMA, EIF4EBP1, RAD51B, GGNBP2, CCDC150, RBM47, TAGLN2, USP32, CD151, RDH11, PSMD2, CPT1A, GATAD2B, ID3, CSDE1, SCD, DYNC1H1, SQSTM1, SOCS5, KDM3B, SMG1, TUBB, VEZT, RHOT1,
XPC, UBL4A, NDC1, KPNA6, GALNT14, TNFRSF1A, CHD1, RPS16, DNM2, DLGAP3, ATP2B1, LRIF1, WDR62, MRPL30, KNTC1, NOTCH3, FBL, COX4I1, LMNA, TNS3, PTGES3, SREBF1, RPL12, PRC1, CUEDC1,
MAP7, AP2S1, NPEPPS, CTSD, RBM33, ASPH, NRIP1, NUP107, UBE2D2, SLIT3, CRK, PMS1, GTF2IRD1, CKAP5, XRCC4, POTEF, ASAP1, DTD1, CENPE, ARHGEF3, TM4SF1, RPL32, MINK1, G3BP2, LOC112694756,
HSD17B12, CMIP, CALD1, PDZD2, JAG1, PCDHB16, REEP3, PLSCR1, PLA2G4A, SERPINA2, XPO1, IGFBP4, COPA, GCN1, TRIM33, RASA2, EMC3, FADS2, RNF213, ACTG1, RPLP1, ZC3H14, NRP1, PSMC4, TLN1,
EIF2AK4, UGDH, LURAP1L, CASTOR2, NF1, EIF4G1, ALDH1A1, ATAD5, CLTC, CCDC91, CUX1, P4HB, ASCC1, FLNA, S100A11, FAM222B, NQO1, RPS6, DHX57, ANXA2, SMC6, SHMT1, RPS27L, KRT18, RPL28,
KIF13A, ZNRF3, SETD2, NCAPD2, ARHGAP11B, TBL1XR1, BAZ2B, CCND3, TUSC3, LETMD1, RBM15, IGF2BP3, GAPDH, BABAM2, DAG1, NRCAM, SMAD3, CTSB, CD63, SRP72, ITGB5, SSH2, BRCA1, FRMD4A, RBFOX3,
RPLP2, CYP4F3, IQGAP1, EIF4B, MYO19, TKT, ATP1A4, BBX, HIF1A, MRRF, CPEB2, TCOF1, EFNA5, NAT8, NR3C1, PANK2, SLC3A2, PTPRJ, INTS8, AKR1C2, RBMX, ATP9A, MAN1A2, SERPINB1, KIF18B,
TAOK1, SETD5, SERPINE1, BTG1, KIF4A, PRKDC, VRK2, ZBTB38, KRT8, KTN1, EPB41L1, RPL8, SMARCC2, ASH1L, KANSL1, ATP1B3, CACNA2D1, CHD4, PTPN4, LRRFIP2, CEP128, CDK5RAP2, NFATC2IP, ARID1B, ASPM,
ORC3, RPL23, UBE2G1, NME1, RUSC2, MED13, CLU, ADAM10, PCYOX1, ANO10, WDR43, ANLN, MKI67, CAMK2D, TTC7A, EP300, RPS3, CALM1, SMAP1, AKR1C1, ZMPSTE24, KRT81, OCIAD1, ALDH3A1, UBAP2L,
CCT4, FBXO21, TRAF3, ABCC1, PDIA6, DNAJC11, PEAK1, MTBP, ACTN4, CDCA2, PXDN, EIF3B, M6PR, TUT4, CEACAM6, EGLN1, DST, MVP, FRS2, RPN2, ATAD2, TOB1, RUNX1, FBF1, R3HDM1,
GPC6, FTH1, DNAJC5, MGST1, SET, PLEKHA6, TRIM28, ANXA1, HSP90AA1, RPL30, FKBP10, AHNAK2, LDHA, S100A4, ABHD12, NPAS2, SYNE2, FAT1, LCLAT1, APBB2, CD81, EIF5AL1, FOXM1, ENO1, COX8A,
RPL4, NRF1, XPR1, SYBU, SH3D19, PSMD1, CEMIP2, RAB10, SF3B1, FOXK2, TMSB10, SPTBN1, ACACA, GPX2, INTS6, CENPP, UBE3A, ADGRL1, PPFIA1, MDM2, CD44, MED13L, LARP4B, UBB, ABTB2,
ZNF618, CEP350, MCM4, RIC8B, RHBDD3, KIF21A, ZMYND8, HACD2, NFATC3, KRT7, CELSR1, SCN8A, YWHAB, FNBP4, ABCF1, BUB1B, PACS1, ABTB3, CPLX2, HERC1, FANCA, CNOT4, POLA1, MASTL, EEIG1,
NCOR2, GGT1, CMSS1, ATRX, CENPF, MBD5, CEBPZOS, PLEC, NEDD1, VKORC1L1, UBR4, WDFY1, TBL1X, PKM, DHDDS, CTBP2, DCBLD2, MEIS3, PFN1, KIF14, PHGDH, BLTP2, MGAT5, BRD7, TOP2A,
TMTC3, BSG, KPNA2, RFWD3, DPP8, JMJD1C, E2F3, COX5B, NAP1L1, EREG, EGFR, ETFB, PKN2, PRRC2C, LDHB, PRR11, NEIL3, RPL23A, COMMD1, PDS5A, AFTPH, PDLIM5, ANP32A, HSP90AB1
